K562 SELISISTAT 1ΜM 24H
Homo sapiens, Enrichr library Sciplex Drug Perturbation Signatures 2025

Set type: genes differentially expressed after treatment with a drug or compound
Resource: https://jaspar.elixir.no/

Up-regulated or higher (500):
ARG2 EHBP1 STRN FBXO34 RAP1B SIK2 COASY ITSN1 DNAJC11 SIL1 BTAF1 CSPP1 MORC2 QKI ZZEF1 CAPZA1 XRCC4 LRCH1 MICU1 ATRX LARP4 PKN2 TRAPPC13 SCMH1 DNAJC6
GAPDH LSR DIPK1A RSRP1 DARS1 RABGAP1L INTS4 YWHAE FGGY CDH12 ESR2 PLEKHA2 SCAF11 IMMP2L G3BP2 MLH1 RPS17 TENT2 IKZF4 SOS1 EIF3K PPM1B SNU13 MAP2K1 IPO11
PPP6R3 TCAIM EIF4B NPEPPS FAM168B FAM53C AGO3 TTC28 TRAK1 EP300 SDCCAG8 TMED8 ANKS6 OXCT1 NUP153 TBCK PUM3 ZC3H18 RPL5 AKR1B10 STRN3 TNFAIP8 WDR45B LMBR1 KRT19
BIRC6 TMEM184B FBXO42 USP54 ZC3HAV1 POLE2 CATSPERB WDR70 RMDN3 ASCC3 NCAPD2 AFTPH TRIM33 PHF20 IARS1 CTSD FAM120A ATG13 RSL1D1 CHD9 STK24 CENPB CARHSP1 ARK2N EZH1
PRPF38B GNGT1 NCAPG DNAJC1 LRRFIP1 THOC2 CCDC12 SIPA1L1 UBE3A MCU YARS1 CBL HERC4 SYNJ2 POLGARF LARP4B STT3B UBA1 TP53BP1 VPS53 RNF149 GNAS PIAS1 UBE3C CIRSR
PABPC1 GOLPH3L DNAJC16 SREBF1 HMGCS1 P4HA1 LATS1 PCNT SLMAP ZNF804A MSI2 PDLIM5 POU2F1 TOX4 EZR PIBF1 EDC3 TBCA KIF4A PRKCA SENP6 WDR4 ITPKC CAPRIN1 KDM4C
NCAPD3 CDC73 PNPLA8 PAAF1 RTN4 SND1 SAMD4A MAPK8 DYRK3 RBPJ RAP1GAP CTNND2 ATXN2 NCAPG2 ELP4 RAB14 ARCN1 GABPB1 NEBL GATAD2A MED13 PRKCB CTBP2 DCAF6 MMGT1
PCCA ADCY8 WWOX METAP2 ZNFX1 CUL3 PHF14 PUS7 TRAK2 POM121 GNL3L ZNF282 ERO1B NEDD4L TTC27 CD2AP OGA FCHO1 NFRKB YME1L1 PPP1R12A GTF2IRD1 ELF2 AARS1 ELOF1
MAN1A1 SPOP SP3 KCNQ5 SRBD1 SLC25A2 MBNL2 RFC3 PDXK TAF15 CD81 TSNAX TBCE SLC35F2 GGA3 PKN3 BICRAL DHRS3 RNASE3 COG5 VRK1 ARID4B ADAM10 CSNK2A2 RNMT
WASF2 IQGAP1 PALS2 ZCCHC10 RIOK3 BZW1 PPP1R8 MARK4 VTI1A HS2ST1 JMJD1C PIGN HNRNPL TRAPPC8 CCNY FYN TRA2B MXI1 MAPK1 CUX1 FRRS1 MARCHF6 WT1 GOLGA4 DNPEP
NDUFA5 ADNP ETV4 RPL23 FIRRM XPO6 UBE2H N4BP1 SIMC1 ARHGAP6 FBXW7 LCOR PLS1 BTN3A3 SPRED2 TXLNA PPP6R1 CTDSPL ATG7 CASS4 CNOT6 WRNIP1 RBFOX2 AIRIM RNF2
TRIM56 EYA3 NUMB SFPQ AK1 MEF2C ANAPC1 DYNC1LI1 GSTCD RNF38 CRADD UBE2K ARHGAP21 MYO3B TRAP1 ZNF451 ELAPOR2 DNMBP PRPSAP1 ASPM SCML2 RRAS2 CPEB3 CRTC3 FAM107B
DENND5A PRDX5 STRIP2 RECQL ORC4 BRAF PLEKHA8 OLA1 NFX1 EDEM3 SLC2A13 WIPF2 ARF1 TOMM7 CAVIN1 AP3M1 KMT2D ABCF1 TMEM168 MED13L LRIG2 WRN DMD DCLRE1C ABHD18
USP15 EPB41 PCYT1A TMEM165 ACSS2 GDNF CNST FOXP1 CREB3L1 SRSF4 CCT5 STRIP1 IQCB1 NFIA CLSPN ATP11B TBPL1 IWS1 ALDH1A2 GPBP1L1 TBC1D8 PRKN RPS6KA5 CALN1 SNRPG
HEXB SLC25A12 AIG1 MTDH TUSC3 ASH1L H3-3B SAMTOR NOL4L RNF24 UNC13D ZEB2 WDPCP FAM20B PARD3B MARCHF7 THAP4 BTBD7 NPAT HACD3 MAML2 CTNNBL1 MON2 UPF3B WDR45
H4C8 HMBOX1 TCERG1 LRBA PPARGC1B ADARB1 CCAR1 GNAQ IRF2 ENO1 SLA2 CDKAL1 RPS6KC1 MAP3K20 CCNT1 UBE2L3 SMG5 DOT1L PRKRIP1 DENND4A PSMB5 TMEM87A SMAD5 SLCO2B1 DAAM1
ARIH1 PIK3CA FLNA ROCK2 HMGXB4 FAM135A ATP2A2 MORC3 RFX1 ZNF644 PARD3 PHF3 SNX9 CUL1 YIF1B MARCHF3 TMOD3 EVI5 HADHA ATAD2 IST1 FDFT1 DNAJB14 INVS GABBR1
ATP6AP2 NDUFV3 PTK2 INTS6 PBRM1 HELZ SASH1 ANKIB1 NRF1 DCAF16 PHIP AGMO SETD5 SMYD2 CAB39 ZMYND8 PRKCQ BRIP1 SLC19A1 RNF216 ABCA7 NSD3 CAPN1 SCYL2 INPP4B
SNX4 SIK3 GFPT1 SERPINB9 YEATS2 MTREX SELENOI UBE2D2 LINS1 NFAT5 KANSL1 PTPRJ ACSL4 SUZ12 CORO1C PPP2R2A CCDC138 FANCA PEAK1 HYCC2 VPS54 ACTN1 MMS22L UBAP2 CST3
MPP2 CPED1 PTGES2 VPS35 BAZ1B CNOT2 LRIF1 ATP5PB SSBP3 OSBPL6 USP34 MTMR1 TANC2 TPM4 NCK1 TNIK ATP2B4 TSEN2 UBR1 SLC25A32 CDK6 FTO AAK1 PHACTR1 RBM20

Down-regulated or lower (498):
ABCB7 ABCB8 ABCC4 ABL1 ACO1 ACSM3 ACYP2 ADGRB3 AFG2A AGAP1 AGGF1 AGO4 AGPS AK2 AK3 AKAP11 AKAP9 AKIRIN1 ANK1 ANK3 ANKRD11 ANKRD17 ANKRD28 ANKS1A ANO10
ANP32B AP1G1 AP2S1 APLP2 ARID3A ARL15 ARRB1 ASH2L ATF5 ATF7IP ATP11C ATP5F1B ATXN10 AXIN1 BACH2 BCAT1 BCOR BFAR BHLHE40 BLMH BLVRB BMP2K BRCA1 BRD4 BTRC
CALR CAMKMT CANX CAPNS1 CAPZB CARD11 CBFA2T3 CBX5 CCDC47 CCDC57 CCNA2 CCT3 CD53 CD58 CD63 CDC42BPA CDC42SE2 CDK12 CDK13 CDK4 CDYL CELF1 CENPC CEP128 CEP152
CEP162 CEP85L CFAP251 CFAP97 CFDP1 CHCHD2 CHKA CHST11 CLEC16A CMIP CNKSR3 CNTRL COG4 COPA CORO2A CSDE1 CSNK1A1 CTNNBIP1 CTR9 CTSB DAG1 DBT DCAF10 DCHS2 DENND1A
DHDDS DIAPH1 DIP2B DLGAP3 DMXL1 DNAJC5 DNAJC7 DNAJC9 DNM2 DPF2 DSG2 E2F3 ECHDC1 EEF1B2 EEF1D EEF2K EIF2B3 EIF2S3 EIF3H EIF3I EIF4EBP2 EIF5B EPM2AIP1 EPS15 ERBIN
ERP44 ESYT1 ETF1 EXT1 FAM13A FAM193A FASN FASTKD1 FBH1 FBXL5 FBXO17 FDPS FGF13 FHIT FLOT1 FOXK2 FUS GALNT2 GART GATA1 GATAD1 GCC2 GCN1 GDA GFOD1
GLB1 GLO1 GMPR GNB1 GNPAT GNPDA1 GOLIM4 GOSR1 GPAT3 GPATCH8 GPC5 GSE1 GSPT1 GTF2H3 H2AC6 HBE1 HBG1 HBZ HDGF HDLBP HIP1 HIPK3 HIRA HNRNPC HNRNPD
HNRNPF HNRNPU HP1BP3 HSDL2 HSP90AA1 HSP90AB1 ICE2 IFT25 IGF2BP1 IGF2BP2 IGF2R IKBIP IKBKB IKZF1 IMMP1L IMMT INTS11 ITPR1 JUP KAT2B KATNBL1 KDELR1 KDM3B KDM4B KHDRBS1
KHSRP KIF13A KIF1B KIF20B KMT2C KPNA4 LAMP2 LAPTM5 LARP1 LDHA LIN9 LMNA LYN LYRM4 LYRM7 MAN1A2 MAP3K4 MAPK8IP3 MBD5 MBNL1 MECR METTL2A MFN2 MGA MGAT5
MICAL2 MKLN1 MLXIP MROH1 MRPL13 MRPS27 MRTO4 MUSK MVD MYADM MYO19 MYO1E MYO9B MZF1 NACA NBAS NCKAP1 NCOR1 NCOR2 NDUFB9 NDUFV1 NFATC2IP NFE2L2 NIBAN1 NLK
NONO NPLOC4 NPRL3 NSD1 NSD2 NSUN2 NT5C3A NUDT3 NUFIP2 NUP107 NUP155 NUP214 NUP54 NUP93 NVL OFD1 OIP5 OTUD7B P4HB PACS1 PARK7 PARP1 PATL1 PCBP2 PCDH9
PCM1 PCMT1 PDCD6IP PDE8A PDIA4 PDZD8 PFKFB4 PFKP PGPEP1 PHYKPL PI4KB PIK3C2A PIK3CB PIP4K2A PITRM1 PLBD2 PLCB1 PNPT1 POTEF PPA2 PPM1G PPP1R9B PPP4R3A PPP6C PPP6R2
PREPL PRKAA1 PRKAR1B PRKCSH PRKDC PRPSAP2 PRRC2C PSMD2 PTK2B PTPN1 PTPRS PUM1 PUM2 QSER1 R3HDM1 RAB10 RAB3GAP1 RAB3GAP2 RAB7A RABEPK RACK1 RARS2 RB1CC1 RBBP4 RBBP7
RBL1 RBM14-RBM4 RBM6 RC3H1 RCOR3 REPS1 REST REV3L RFX2 RHAG RHBDD1 RHEB RHOA RHOBTB3 RILPL1 RNASE12 RNASEH1 RNF121 RNF214 ROCK1 RPL18 RPL23A RPL28 RPL29 RPL30
RPL35A RPL37 RPL8 RPLP1 RPS16 RPS18 RPS5 RPS6 RPS7 RPS8 RPSA RREB1 RSL24D1 RSRC1 SACK1A SBF2 SCAI SCAMP2 SCAND3 SCARB1 SCD SCFD2 SCN9A SEC16A SEC24A
SEC24D SELENOF SENP7 SEPTIN11 SERF2 SERINC1 SERPINA2 SET SETX SFMBT2 SGO2 SGTA SH3BGRL3 SH3D19 SH3GL3 SHLD2 SIRAL2 SLAIN2 SLC25A13 SLC25A21 SLC25A23 SLC25A37 SLC2A1 SLC31A1 SLC38A1
SLC38A5 SLC7A11 SLC7A5 SLC9A8 SLTM SMAP1 SMARCA2 SMARCA5 SMC1A SMURF1 SMYD3 SNRPD2 SNX8 SON SORCS1 SPPL2A SPPL3 SPTA1 SPTBN1 SRRM2 SSR1 ST8SIA6 STAG2 STAT5A STAU1
STRBP STXBP5 SUMO2 SUSD6 SYK TAF12 TAF4 TAGLN2 TAOK3 TASP1 TBC1D14 TBC1D4 TBC1D5 TET1 TFR2 TGFB1 THADA THOC1 TIMM44 TLN1 TMC6 TMEM116 TMEM131 TMEM245 TMEM41B
TNPO1 TOP2B TPD52L1 TPR TPX2 TRAPPC9 TRIM24 TRPS1 TSLIG1 TTC7B TTI1 TTLL10 TUBB TUT7 TYW1 UBA6 UBE2E1 UBE2Z UBL4A UBR2 UGGT2 UNKL UQCRC1 UQCRH URI1
USP37 USP47 UVRAG VAPA VCL VDAC2 VKORC1L1 VRK2 WDR48 WSB1 WWP2 YES1 YIPF6 YY1AP1 ZC3H13 ZCCHC7 ZFR ZFX ZNF106 ZNF251 ZNF394 ZNF611 ZNF708
